Organism: Mus musculus
Source: PTMsigDB
Category: sites that change under a treatment, curated by PhosphoSitePlus

Proteins with sites that go up (1):
- Akt1 (Akt serine/threonine kinase 1): S473 up; PMID 20074525, 25205222

Proteins with sites that go down (4):
- Eif4g1 (eukaryotic translation initiation factor 4, gamma 1): S1211 down; PMID 23567750, 23140645
- Pdha1 (pyruvate dehydrogenase E1 alpha 1): S232 down; PMID 23567750, 23140645
- Rps6 (ribosomal protein S6): S236 down; S240 down; PMID 23567750, 23140645
- Trmt10c (tRNA methyltransferase 10C, mitochondrial RNase P subunit): S69 down

Signature: REFEEDING
